Organism: Homo sapiens
Source: Harmonizome dataset CMAP Signatures of Differentially Expressed Genes for Small Molecules
Set type: small molecule perturbation
Association: gene-small molecule associations by differential expression of gene following small molecule perturbation
Measurement: gene expression by microarray

Increased expression (100):
A2M, ACACB, ACSBG2, ACTA1, ADAM12, ADGRA2, ALDOB, ANKRD55, ARHGAP35, ATF7IP, ATXN3, BRINP2, BST1, CA1, CAMK2B, CASZ1, CD22, CEP250, CHI3L2, CITED1, COPE, CPA3, CRKL, CYP3A4, DGKG,
DKK3, DNAJC4, DNMT3A, DSTYK, DTNA, EFHD1, EPM2A, ERN2, FBXO41, FRS2, GLS, GNPTAB, GPR17, GPR22, GREB1L, GYPB, HHLA1, HLA-DQB2, HNF1A, HR, IGKV1D-13, ISG20L2, KCTD14, KLHL18, LAMB4,
LARP4B, LDB2, LLPH, MAP3K13, MAPRE3, MECOM, MNMIP1, MOBP, MST1, MUC3A, MYT1, N4BP2L1, NAB2, NHERF2, NPTX2, NTF3, OR1D2, OR1G1, OSBP2, OSBPL10, PFKFB2, PKP4, POU6F1, PRELP, PRKACA,
PRKCE, PRKG1, PVT1, RAB6A, RARG, RIMS3, SEC14L5, SLC16A6, SOCS3, SOX30, SPAM1, SRSF7, SUGP1, SYCP1, SYNDIG1, TAPBP, TCF4, TLK1, TNFRSF9, TRAF3IP3, ZBTB7A, ZNF141, ZNF235, ZNF609, ZNF93

Decreased expression (94):
- ABCA3 (ATP binding cassette subfamily A member 3)
- ACOX2 (acyl-CoA oxidase 2)
- AFAP1 (actin filament associated protein 1)
- ANKH (ANKH inorganic pyrophosphate transport regulator)
- ARID3B (AT-rich interaction domain 3B)
- B3GALT4 (beta-1,3-galactosyltransferase 4)
- BICRA (BRD4 interacting chromatin remodeling complex associated protein)
- BTC (betacellulin)
- CA5BP1 (carbonic anhydrase 5B pseudogene 1)
- CABYR (calcium binding tyrosine phosphorylation regulated)
- CCDC106 (coiled-coil domain containing 106)
- CCDC7 (coiled-coil domain containing 7)
- CCNE1 (cyclin E1)
- CDH7 (cadherin 7)
- CFAP69 (cilia and flagella associated protein 69)
- CLSPN (claspin)
- CNTNAP1 (contactin associated protein 1)
- CRMP1 (collapsin response mediator protein 1)
- CTDP1 (CTD phosphatase 1)
- CUL9 (cullin 9)
- DBF4B (DBF4B-CDC7 kinase regulatory subunit)
- DLK2 (delta like non-canonical Notch ligand 2)
- DNAAF11 (dynein axonemal assembly factor 11)
- DNAH7 (dynein axonemal heavy chain 7)
- EFNB1 (ephrin B1)
- ELP6 (elongator acetyltransferase complex subunit 6)
- EYA4 (EYA transcriptional coactivator and phosphatase 4)
- FAM120C (family with sequence similarity 120 member C)
- FAM204A (family with sequence similarity 204 member A)
- FARP2 (FERM, ARH/RhoGEF and pleckstrin domain protein 2)
- FUT1 (fucosyltransferase 1 (H blood group))
- GABBR1 (gamma-aminobutyric acid type B receptor subunit 1)
- GABRB2 (gamma-aminobutyric acid type A receptor subunit beta2)
- GLS2 (glutaminase 2)
- GMPR (guanosine monophosphate reductase)
- HIVEP3 (HIVEP zinc finger 3)
- HLA-DMA (major histocompatibility complex, class II, DM alpha)
- IFNA14 (interferon alpha 14)
- IL17RA (interleukin 17 receptor A)
- IQCC (IQ motif containing C)
- IQSEC2 (IQ motif and Sec7 domain ArfGEF 2)
- KIAA0319L (KIAA0319 like)
- KLHL25 (kelch like family member 25)
- KLHL36 (kelch like family member 36)
- LINC00216 (long independently transcribed non-coding RNA 216)
- LRP3 (LDL receptor related protein 3)
- LYRM9 (LYR motif containing 9)
- LZTS3 (leucine zipper tumor suppressor family member 3)
- MANBA (mannosidase beta)
- MAP3K7CL (MAP3K7 C-terminal like)
- MEIS1 (Meis homeobox 1)
- MOB3B (MOB kinase activator 3B)
- MON1B (MON1 vesicular trafficking associated B)
- MTG1 (mitochondrial ribosome associated GTPase 1)
- MYL5 (myosin light chain 5)
- MYO1F (myosin IF)
- NTSR1 (neurotensin receptor 1)
- OR7E156P (olfactory receptor family 7 subfamily E member 156 pseudogene)
- ORAI3 (ORAI calcium release-activated calcium modulator 3)
- PALM (paralemmin)
- PGP (phosphoglycolate phosphatase)
- PIGQ (phosphatidylinositol glycan anchor biosynthesis class Q)
- PLEKHF1 (pleckstrin homology and FYVE domain containing 1)
- PLEKHM2 (pleckstrin homology and RUN domain containing M2)
- POLL (DNA polymerase lambda)
- PRRG4 (proline rich and Gla domain 4)
- RASL11B (RAS like family 11 member B)
- RASSF1 (Ras association domain family member 1)
- RGS17 (regulator of G protein signaling 17)
- RHBDD3 (rhomboid domain containing 3)
- RPA4 (replication protein A4)
- S100A3 (S100 calcium binding protein A3)
- SCN1B (sodium voltage-gated channel beta subunit 1)
- SENP7 (SUMO specific peptidase 7)
- SERGEF (secretion regulating guanine nucleotide exchange factor)
- SERTAD3 (SERTA domain containing 3)
- SLC35C1 (solute carrier family 35 member C1)
- TCTN1 (tectonic family member 1)
- TEDC2 (tubulin epsilon and delta complex 2)
- TEP1 (telomerase associated protein 1)
- THAP7 (THAP domain containing 7)
- TIAM2 (TIAM Rac1 associated GEF 2)
- TRMT44 (tRNA methyltransferase 44 homolog)
- UBE2NL (ubiquitin conjugating enzyme E2 N like (gene/pseudogene))
- USP20 (ubiquitin specific peptidase 20)
- VGF (VGF nerve growth factor inducible)
- VPS33A (VPS33A core subunit of CORVET and HOPS complexes)
- VPS50 (VPS50 subunit of EARP/GARPII complex)
- YIPF1 (Yip1 domain family member 1)
- ZNF222 (zinc finger protein 222)
- ZNF350 (zinc finger protein 350)
- ZNF428 (zinc finger protein 428)
- ZNF667 (zinc finger protein 667)
- ZNF862 (zinc finger protein 862)

Gene set: Prestwick-674-4276
